Organism: Homo sapiens
Source: CM4AI KOLF21J CRISPRi Gene Perturbation Atlas, Harmonizome

Up-regulated genes (231):
ABHD15, ADAM20, ADAM7, ADGRV1, AGTR1, AJM1, AKR7L, AMER2, ANKRD34C, ANKRD53, ANKRD55, ARHGAP32, ATP10B, BPIFC, BTNL2, C15orf62, C2CD5, CATSPERD, CBLN3, CCDC170, CCN5, CCNJL, CDC34, CDIN1, CFAP47,
CH25H, CHADL, CHD2, CIMIP5, CIROZ, CIZ1, CLEC4D, CLRN1, CLXN, CNTNAP4, COL17A1, COL4A3, COX6A2, CPED1, CPO, CRB3, CSF1, CTSS, CTXN2, CXCL1, CYB561D2, CYC1, DCAF12L2, DCDC2B, DCST2,
DDB2, DLG5, DLK1, DNASE2B, DOCK2, DRC5, ELL2, EMCN, EPO, ERVFRD-1, EXD1, EZH2, F10, FAIM, FAM151A, FAM161B, FAM180B, FAM53B, FMO3, FOXN4, FPR1, FRK, FXYD3, GDF10, GHRH,
GJD2, GNPTAB, GOLGA6C, GOLGA8T, GPAT2, GUCY2F, H3-5, H3C14, H4C14, HAMP, HAS2, HBG2, HLA-G, HMGCLL1, HMX1, ICAM5, IKZF5, IL11RA, IL31RA, ILDR2, IRX1, ITGAL, ITGB2, JAKMIP1, JAML,
JHY, KIAA1217, KLHDC7A, KLHL1, KMT2C, LCT, LDB1, LGALS12, LGALS2, LGSN, LILRB3, LOC124903317, LOC124906010, LONP1, LRRD1, LRRIQ3, LRRN4CL, LTB, LZTR1, MAB21L2, MAPK11, MAS1, MBNL3, MCMBP, MGAM,
MINDY4B, MIP, MS4A13, MZB1, N4BP3, NDP, NECAB3, NHLRC1, NIPSNAP2, NKX2-6, NOPCHAP1, NT5C1B, NUB1, NXF3, NXPE1, OR1R1, OR8A1, PALS1, PARP3, PAX8, PCDHB10, PCDHGA2, PCDHGA4, PCDHGB5, PEAK3,
PGPEP1L, PHACTR3, PIWIL1, PJVK, PLA2G12B, PLG, PLIN4, POLG, POTEF, PPP1R3D, PRM2, PRSS38, PTH, PTHLH, PTPN22, PVALEF, RAB40AL, RASGEF1A, RDH16, RGPD3, RHOXF2, RIMBP2, RNASE1, ROBO4, RTL9,
RTP3, RYR2, S100A1, SAMD15, SCN3B, SERPINE1, SIDT1, SLC11A1, SLC17A8, SLC22A24, SLC23A1, SLC28A2, SNX31, SP5, SPATA31H1, SPDYE12, SPOCK2, STMND1, SULT6B1, SYCP2, TBC1D10C, TBPL2, TBX3, TBXA2R, TMEM100,
TMEM151A, TMEM176B, TMEM39A, TMEM45B, TMEM63B, TMTC3, TNS4, TOMM20L, TPRA1, TPSD1, TTC9B, UBA7, UBE2U, UPK1A, VN1R1, VSX2, VWA3A, WAS, WFDC1, XPO7, ZC3H12D, ZCCHC17, ZEB2, ZNF396, ZNF419,
ZNF492, ZNF510, ZNF541, ZNF619, ZNF641, ZNF648

Silenced gene: TMEM86A
